Organism: Homo sapiens
Source: Enrichr library LINCS L1000 Chem Pert
Set type: genes differentially expressed after treatment with a drug or compound
Resource: https://clue.io/

Up-regulated or higher (44):
DTNB, CEP290, NAXD, BICD2, ZNF329, NALF2, TGM1, CHD8, HAVCR1, SMYD3, FFAR2, ALDOC, NPEPL1, RPA1, GJD2, MYO1F, ATP2B1, NTRK2, PLEKHH3, CD3G, NOTCH1, IQGAP1, EP400, CARMIL1, AKIRIN2-AS1,
IDUA, PRLH, RAD50, BTF3P11, MAMLD1, KCNMA1, IKBKB, AKR1A1, GOLGA2, DLX2, BTK, PPP1CA, HOMER2, CAD, PTPRF, DTNA, LSM14A, HUS1, OR7E47P

Down-regulated or lower (39):
ADD3, ADGRB3, AKAP13, ALDH18A1, ANKRD2, AOX1, ASB4, ATF7IP, ATXN7L1, BBS4, BMAL1, BNC2, C2, C6orf62, CDK1, CENPC, COASY, COL18A1, COPB2, CRB1, DENND3, DLK2, EFCAB14, EML3, EPS8L1,
G3BP1, GABRP, ICAM3, ITGA5, LYRM1, MELK, MNAT1, MOG, MPC2, NET1, NOS3, NT5DC2, P2RY13, TMEM50A

Gene list: CPD002 MCF7 6H-lanatoside c-10.0
